Set: GSE169571 5 V 2 DEXAMETHASONE MOUSE
Species: Mus musculus
Database: Enrichr library RummaGEO DrugPerturbations 2025
Study: GSE169571
Set type: genes differentially expressed after treatment with a drug or compound
Resource: https://rummageo.com/

Up-regulated or higher (29):
Abcg4 Ak4 Atp8a1 Baz1a Cd28 E2f2 Egf Frem2 Fxr1 Ift122 Itgb6 Iws1 Lrp2bp Mllt3 Myo1a Myoz3 Peli3 Rps6kc1 Sacs Sesn3 Sgcd Shisal1 Slc1a1 Spag5 Srxn1
Ston2 Tceal7 Tlr6 Zfp641

Down-regulated or lower (60):
- Gdpd5 (glycerophosphodiester phosphodiesterase domain containing 5)
- Ybx3 (Y box protein 3)
- Epb41l4b (erythrocyte membrane protein band 4.1 like 4b)
- Mtus1 (mitochondrial tumor suppressor 1)
- Stab2 (stabilin 2)
- Snph (syntaphilin)
- Itpr1 (inositol 1,4,5-trisphosphate receptor 1)
- Golm1 (golgi membrane protein 1)
- Mstn (myostatin)
- Tgif1 (TGFB-induced factor homeobox 1)
- Tpx2 (TPX2, microtubule-associated)
- Plekhd1 (pleckstrin homology and coiled-coil domain containing D1)
- Dglucy (D-glutamate cyclase)
- Atmin (ATM interactor)
- Il17re (interleukin 17 receptor E)
- Tifa (TRAF-interacting protein with forkhead-associated domain)
- Bmpr1b (bone morphogenetic protein receptor, type 1B)
- Slc2a3 (solute carrier family 2 (facilitated glucose transporter), member 3)
- Tekt1 (tektin 1)
- Igfn1 (immunoglobulin-like and fibronectin type III domain containing 1)
- Samd10 (sterile alpha motif domain containing 10)
- Galr2 (galanin receptor 2)
- Pde4b (phosphodiesterase 4B, cAMP specific)
- Tead4 (TEA domain family member 4)
- Ptprf (protein tyrosine phosphatase receptor type F)
- Shc2 (SHC (Src homology 2 domain containing) transforming protein 2)
- Musk (muscle, skeletal, receptor tyrosine kinase)
- Gdap1 (ganglioside-induced differentiation-associated-protein 1)
- Ankrd44 (ankyrin repeat domain 44)
- Spns2 (SPNS lysolipid transporter 2, sphingosine-1-phosphate)
- Neto2 (neuropilin (NRP) and tolloid (TLL)-like 2)
- Galm (galactose mutarotase)
- Otub2 (OTU domain, ubiquitin aldehyde binding 2)
- Orm1 (orosomucoid 1)
- Pld5 (phospholipase D family member 5)
- Pla2g7 (phospholipase A2, group VII (platelet-activating factor acetylhydrolase, plasma))
- Pde7a (phosphodiesterase 7A)
- Ctxn3 (cortexin 3)
- Kcnf1 (potassium voltage-gated channel, subfamily F, member 1)
- Slc15a4 (solute carrier family 15, member 4)
- Actn3 (actinin alpha 3)
- Sorcs1 (sortilin-related VPS10 domain containing receptor 1)
- Pdxp (pyridoxal (pyridoxine, vitamin B6) phosphatase)
- Npc1 (NPC intracellular cholesterol transporter 1)
- Eif4ebp2 (eukaryotic translation initiation factor 4E binding protein 2)
- Grem2 (gremlin 2, DAN family BMP antagonist)
- Dkk3 (dickkopf WNT signaling pathway inhibitor 3)
- Snrpn (small nuclear ribonucleoprotein N)
- Hsd17b7 (hydroxysteroid (17-beta) dehydrogenase 7)
- Tmem100 (transmembrane protein 100)
- Eda (ectodysplasin-A)
- Ly6g6d (lymphocyte antigen 6 family member G6D)
- Slc26a9 (solute carrier family 26, member 9)
- Krt20 (keratin 20)
- Asb14 (ankyrin repeat and SOCS box-containing 14)
- Pim1 (Pim1, proto-oncogene, serine/threonine kinase)
- Phf7 (PHD finger protein 7)
- Vldlr (very low density lipoprotein receptor)
- Mtss2 (MTSS I-BAR domain containing 2)
- Cyp19a1 (cytochrome P450, family 19, subfamily a, polypeptide 1)
